CRCGN009_HEPG2_24H:E24
Homo sapiens, Harmonizome dataset Carcinogenome Chemical Perturbation Carcinogenicity Signatures

michler's ketone 1.24 um perturbation at 24 h in HEPG2 (Carcinogenome)

Set type: small molecule perturbation
Association: gene-small molecule perturbation associations by differential expression of gene following small molecule perturbation
Measurement: gene expression by L1000 assay

Increased expression (48):
CDPF1, LCN2, PPP1R13B, GNAI1, NOTCH1, KIFBP, HERC6, PMM2, GARRE1, H2BC12, ST3GAL5, MEST, RPP38, CHMP6, DYRK3, GSTZ1, RFNG, PPP2R5E, STIMATE, BLCAP, P4HTM, TENT4A, ADRB2, OLFM4, UBE2L6,
SLC75A1, ICE1, CBR3, MSRA, INPP1, DNAJB2, EDN1, BUB1B, ABL1, EGF, MAP7, NR3C2, ATP11B, H2BC21, ISOC1, FOSL1, IQGAP1, MVP, H2AC19, GPATCH8, PFKL, CCP110, PPP1R17

Decreased expression (61):
LDHD, PLEKHJ1, TOP2A, LOC124907782, CDK1, MELK, IDH1, PECR, COPS7A, UBE2C, HERPUD1, FBXL12, RRP12, FIS1, PGM1, HMGA2, NRIP1, HYOU1, CSK, ZDHHC6, PCNA, RPS4Y1, TRIB3, ADI1, TARBP1,
P4HA2, UGDH, EIF5, HEATR1, ITGAE, PSMG1, HNRNPF, DHRS7, CHIC2, NFKBIA, OXA1L, CASP7, TCTN1, YME1L1, TMED10, STAMBP, SNX11, ALDOC, DERA, ADH7, ANXA6, PCK2, CDK4, ABCB6, TMPRSS11D,
SLC5A6, HACD3, PLP1, NISCH, CDC20, SCCPDH, CES1, GNAS, ETS1, EDEM1, SLC35F2
